CRCGN009_HEPG2_24H:H12
Homo sapiens, Harmonizome dataset Carcinogenome Chemical Perturbation Carcinogenicity Signatures

diphenhydramine 1.26 um perturbation at 24 h in HEPG2 (Carcinogenome)

Set type: small molecule perturbation
Association: gene-small molecule perturbation associations by differential expression of gene following small molecule perturbation
Measurement: gene expression by L1000 assay

Increased expression (34):
SQOR CLPX CCL2 SCRN1 DYNLT3 PTGS2 GPER1 NOTCH1 ST3GAL5 IKBKE JADE2 PACSIN3 SFTPB MAP7 MMP1 PPARG GSTZ1 NFATC4 TBC1D10C IDE VGLL4 LOC122526780 MEST ADGRE5 GRWD1
KLHL9 WDR7 STX17 DCUN1D4 E2F2 SERPINC1 AMBP CEP57 GPATCH8

Decreased expression (29):
- FASTKD5 (FASTK mitochondrial RNA regulator 5)
- PCNA (proliferating cell nuclear antigen)
- LDHD (lactate dehydrogenase D)
- IARS2 (isoleucyl-tRNA synthetase 2, mitochondrial)
- ZNF586 (zinc finger protein 586)
- POLR2I (RNA polymerase II subunit I)
- KDM3A (lysine demethylase 3A)
- CCNB1 (cyclin B1)
- THAP11 (THAP domain containing 11)
- WASHC4 (WASH complex subunit 4)
- ITFG1 (integrin alpha FG-GAP repeat containing 1)
- ZMIZ1 (zinc finger MIZ-type containing 1)
- TRIB3 (tribbles pseudokinase 3)
- CERS6 (ceramide synthase 6)
- GTPBP8 (GTP binding protein 8)
- TBCB (tubulin folding cofactor B)
- HYOU1 (hypoxia up-regulated 1)
- FTSJ3 (FtsJ RNA 2'-O-methyltransferase 3)
- COX6B1 (cytochrome c oxidase subunit 6B1)
- TLR4 (toll like receptor 4)
- GPATCH1 (G-patch domain containing 1)
- LIN37 (lin-37 DREAM MuvB core complex component)
- KEAP1 (kelch like ECH associated protein 1)
- PSMC5 (proteasome 26S subunit, ATPase 5)
- NGRN (neugrin, neurite outgrowth associated)
- GALE (UDP-galactose-4-epimerase)
- RBM42 (RNA binding motif protein 42)
- CERT1 (ceramide transporter 1)
- ZFPM2 (zinc finger protein, FOG family member 2)
